Gene list: BRD-A28970875_-666_A375_6.0_h_10.0_um
Species: Homo sapiens
Database: Harmonizome dataset LINCS L1000 CMAP Signatures of Differentially Expressed Genes for Small Molecules
Set type: small molecule perturbation
Association: gene-small molecule associations by differential expression of gene following small molecule perturbation
Measurement: gene expression by L1000 assay

Increased expression (115):
1060P11.3, ANO1, ARHGEF2, ASNS, ATF3, ATF4, BHLHE41, BIRC2, BRAP, BTG1, CA2, CARS1, CD55, CDK17, CEBPB, CEBPG, CHI3L1, CHIC2, CHORDC1, CLU, CTH, CXCL8, DDIT3, DDIT4, DEPP1,
DNAJB1, DNAJB2, DNAJB9, DRC9, DTNA, EFNA1, EGR1, EIF2AK3, EIF5, FBN2, FHL2, GABPB1, GADD45A, GADD45B, GEM, H1-0, HBP1, HERPUD1, HMOX1, HSP90AB1, HSPA13, HSPA6, HSPB1, HSPH1, ICAM1,
IER5, IFRD1, IGKV4-1, INHBE, IRF1, JUN, JUNB, KLF4, KLF6, LARP6, LGR5, LRRC49, LTF, MAFF, MAN1A1, MAP1LC3B, MAP7, MARCHF3, MBNL2, MCL1, MSX1, MT1E, MT1M, NAMPT, NFIL3,
NFKBIA, NR4A1, NR4A3, NRIP1, OSER1, PDE4DIP, PELI2, PMAIP1, PON3, PPP1R15A, PSAP, PSAT1, PTX3, PYCR1, RELB, RHOB, RIOK3, RIPK2, RLF, RNMT, RSL1D1, RSRC2, RUBCNL, SAT1, SCRG1,
SLC39A14, SOD2, SPAG9, STC2, STK38L, TNFAIP3, TNIP1, TRIB3, TSC22D3, TXNL4B, VCAM1, VEGFA, XBP1, ZBTB10, ZFAND5

Decreased expression (86):
TPM1, TUBB6, HYAL2, PDCD2, ICMT, PLK1, TOP2A, PEG10, PNMA1, ASPH, LPCAT4, HMGB3, MLLT11, TLCD3A, WWTR1, COL4A2, NFIB, MCAM, TM4SF1, CYTL1, NR2F1, PSCA, DHRS1, CD58, DUSP4,
AKR1C1, AKR1B10, IGFBP3, DLGAP5, VCAN, JPT1, LBR, ZCCHC24, AKR1C3, FOXA1, KANK2, IARS2, HACD1, ALDH3A1, FABP4, SUCLG2, LAMC1, SMS, MRPL17, ASPM, SLC1A1, CCNF, SLC26A2, HOXA5, CCNB1,
ATF5, ACTA2, TGM2, CENPA, CCNA2, AKR1C2, ENDOD1, ALDH1A3, PRMT2, TRIM14, ID1, CENPF, KIF20A, STOM, CDC25B, B3GNT1, LGALS3BP, CCND1, PRKAR2B, AURKA, NQO1, DAG1, PRSS23, KANK1, PLN,
KIF2C, BASP1, TMEM223, BIRC5, NMU, PRKCD, HOXA10, CBR1, NR2F6, ARL6IP1, SPOCK1
